# SOX11 DEPLETION HUMAN GSE34763 CREEDSID GENE 353 UP

Organism: Homo sapiens
Source: ChEA3 benchmark signatures
Content: genes that go up after a single transcription factor is knocked out, knocked down or overexpressed (GEO study)

Genes (390):
TMX2, NDUFS2, SRSF1, MRPS21, RPL26, ARF4, PITPNB, PRPF39, TAF7, GPBP1, LCP1, PBK, IGKC, PARP4, CAND1, CDK1, SELENOF, UBC, ENO1, CREG1, ENOPH1, DAP3, DLGAP5, COX7A2, ARPC5,
CAPZA2, CIAO2A, IPO7, SPDL1, GNL3, CXCR4, CSE1L, ERLIN1, TMED2, SUMO4, EIF4G2, PSMA4, EIF3L, NRAS, TMBIM4, HADHB, MRPS27, CHCHD7, CHST15, GPN3, SUCLA2, ATXN10, CACYBP, TTC3, ARPC1B,
RFC3, KIF5B, NPTN, NBPF11, DPYSL2, ATP5F1B, MRPL3, CCT4, RAD21, SEC61B, BNIP3, LBR, ACTR3, ASPM, EIF4A2, SMIM26, POP5, COMMD8, RTN4, TMX1, TOP1, DLD, ECI2, NORAD, RAP1B,
NONO, VBP1, RANBP6, FTL, IFNGR2, HLA-DRB5, PRC1, NUCB2, RNF4, ERH, HNRNPH3, DDB1, EIF3A, CMTR2, NAE1, NDUFB3, PABPC4, HSP90AB1, OAT, TFRC, SERBP1, ARHGAP15, NBPF10, HSPA13, SLBP,
CTR9, H4C3, PSAP, RAC1, SLC25A3, PMPCB, GOLT1B, SMIM15, DBF4, TIMM21, YME1L1, RPL36AL, RAB1A, PTP4A2, GARS1, HAT1, ARMC1, CNBP, PNRC2, BNIP3L, OSBPL9, HERPUD1, MTIF2, KARS1, TALDO1,
CCT2, MAD2L1, DNMT1, ATP5MK, CLTC, UHMK1, CBX3, MALAT1, DHX15, SEC61G, SPAG5, CTNNAL1, PTENP1, UNC13C, SBDS, PSIP1, HSP90B1, ABCE1, TOP2A, UQCRC2, CCT3, VIM, LUC7L3, UHRF2, STAG2,
DDX1, RPN2, TCEA1, ZBTB18, TXNDC12, TRAM1, NT5C3A, DCK, ME2, HDAC2, TMBIM6, MALT1, XPOT, ARL6IP1, USO1, TRMT112, PTTG1, STARD7, LGALS1, PJA2, DNAJB9, RUMY4, NDUFB5, BTBD1, PDIA6,
ANXA7, ZRANB2, NARS1, CKAP2, ELF1, CEP55, PNPT1, RBBP7, MORF4L2, MRPS35, GGCT, KHDC4, TMEM183BP, YWHAZ, INSIG1, LRPPRC, HSPH1, CYCS, SEC11C, LMNB1, CAV1, MSH2, VAMP8, HSPD1, PABPC3,
MYC, EIF4B, RPN1, HNRNPU, HSPA9, BZW1, UAP1, THOC1, CANX, CKS2, MT-CO1, NOP10, PRPF40A, PFKM, TOMM22, ATAD2, EEF1A1, UBA2, CCNE2, MZT1, PIGY, ADM, NBPF14, IARS1, ETFA,
XRCC5, SNX3, NFKBIA, PLEK, GLO1, DEK, ATF4, PRDX3, CDKN1B, HADH, RHOA, DARS1, GDI2, SDHAP1, CCNA2, PGAM1, TMEM135, MRPL18, DHX40, ITM2B, NCAPD2, VPS29, EIF3D, DDX18, SDHA,
LTA4H, ZNF217, ADSL, UTP3, NBPF9, NOTCH2NLA, MAPRE1, ARPC1A, P2RX5, SLC39A6, PAICS, YBX1, SARAF, IMMT, COPB1, COX6A1, CSF2RB, SRP68, PPP1CC, EIF2A, ANKRD12, UNG, MATR3, AK3, CSDE1,
SF3B1, GNPAT, EDEM3, SSB, RSRP1, HLA-DRA, ACTR2, STS, TM9SF2, HLA-DQA1, AHSA1, SPCS2P4, FASTKD1, TYMS, PRKAR1A, NUP107, MMADHC, EPRS1, SNRPD1, SELENOT, ANKRD37, TIMMDC1, VDAC1, PTGES3, DYNC1I2,
HNRNPK, STUB1, ADD3, TUBA1B, NDUFA8, SLC38A2, RNASEK, HLTF, MT-ND4, SRSF3, SRSF9, MRFAP1, NOC3L, HSPA8, MORF4, IARS2, DNAAF2, MKI67, BZW2, HSPA5, NIPSNAP3A, MDH1, NDUFV2, CAP1, AP3S1,
VDAC2, TDP2, KPNA2, ANLN, SOD1, SMC3, SETP4, DYNLT1, EXOC1, KNTC1, INTS13, AMZ2, DOCK10, ODC1, JCHAIN, EIF3I, PGK1, MORF4L1, MFSD1, NEK2, KBTBD8, SH3BGRL, DBI, DENND4A, SMC4,
GHITM, ATP5F1A, TMEM123, PARP1, NBPF15, CCNG1, SSR1, GMFB, ST13, MRPL33, EIF3CL, TPR, GOLPH3, DDIT4, ARFGAP3, CCNC, MAPK6, UFC1, GTF2IP1, GTF2A1, HDAC1, KDELR2, RGPD8, SRSF2, TMEM230,
C2CD5, IGLL3P, ADIPOR1, ZNF146, DSTN, TOP2B, TCP1, HSP90AA1, FTH1P5, KPNB1, H3-3B, CENPE, ZCCHC8, POLR2B, NEK7
